Gene set: CPC007 VCAP 24H-BRD-K39345836-10.0
Species: Homo sapiens
Database: Enrichr library LINCS L1000 Chem Pert
Set type: genes differentially expressed after treatment with a drug or compound
Resource: https://clue.io/

Up-regulated or higher (34):
- ADH5 (alcohol dehydrogenase 5 (class III), chi polypeptide)
- ANKRD12 (ankyrin repeat domain 12)
- APOB (apolipoprotein B)
- APOE (apolipoprotein E)
- ASMT (acetylserotonin O-methyltransferase)
- BNC2 (basonuclin zinc finger protein 2)
- CAPN1 (calpain 1)
- CCL19 (C-C motif chemokine ligand 19)
- CCR3 (C-C motif chemokine receptor 3)
- CD81 (CD81 molecule)
- CEP104 (centrosomal protein 104)
- CEP97 (centrosomal protein 97)
- CGGBP1 (CGG triplet repeat binding protein 1)
- CIB2 (calcium and integrin binding family member 2)
- CLN3 (CLN3 lysosomal/endosomal transmembrane protein, battenin)
- CPNE6 (copine 6)
- EP300 (EP300 lysine acetyltransferase)
- ERAP1 (endoplasmic reticulum aminopeptidase 1)
- ERLIN1 (ER lipid raft associated 1)
- GAR1 (GAR1 ribonucleoprotein)
- GNG5 (G protein subunit gamma 5)
- HCG4B (HLA complex group 4B)
- LSM14A (LSM14A mRNA processing body assembly factor)
- MBNL2 (muscleblind like splicing regulator 2)
- MYLK (myosin light chain kinase)
- PLXDC1 (plexin domain containing 1)
- PTK2B (protein tyrosine kinase 2 beta)
- RBM15B (RNA binding motif protein 15B)
- RFX1 (regulatory factor X1)
- RPAP1 (RNA polymerase II associated protein 1)
- SIKE1 (suppressor of IKBKE 1)
- SLC38A6 (solute carrier family 38 member 6)
- TFDP1 (transcription factor Dp-1)
- TMEM258 (transmembrane protein 258)

Down-regulated or lower (28):
- CDC16 (cell division cycle 16)
- CLU (clusterin)
- CPA2 (carboxypeptidase A2)
- CXCR5 (C-X-C motif chemokine receptor 5)
- DTNA (dystrobrevin alpha)
- GM2A (ganglioside GM2 activator)
- HAVCR1 (hepatitis A virus cellular receptor 1)
- IFNW1 (interferon omega 1)
- IFT122 (intraflagellar transport 122)
- INF2 (inverted formin 2)
- ING1 (inhibitor of growth family member 1)
- ITGBL1 (integrin subunit beta like 1)
- KDM4A (lysine demethylase 4A)
- KIF22 (kinesin family member 22)
- MCTP1 (multiple C2 and transmembrane domain containing 1)
- MVB12B (multivesicular body subunit 12B)
- NCKAP1 (NCK associated protein 1)
- NPAS2 (neuronal PAS domain protein 2)
- NR0B2 (nuclear receptor subfamily 0 group B member 2)
- NR4A3 (nuclear receptor subfamily 4 group A member 3)
- PGAP3 (post-GPI attachment to proteins phospholipase 3)
- POU4F2 (POU class 4 homeobox 2)
- PPAN (peter pan homolog)
- PPIA (peptidylprolyl isomerase A)
- SYT11 (synaptotagmin 11)
- TIMM9 (translocase of inner mitochondrial membrane 9)
- TP53BP1 (tumor protein p53 binding protein 1)
- YRDC (yrdC N6-threonylcarbamoyltransferase domain containing)
